Organism: Homo sapiens
Source: Enrichr library Sciplex Drug Perturbation Signatures 2025
Set type: genes differentially expressed after treatment with a drug or compound
Resource: https://jaspar.elixir.no/

Up-regulated or higher (499):
ABCG1, ABHD12, ABHD17C, ABHD2, ABI1, ACSL3, ACTN4, ACYP2, ADAMTS19, ADAMTS9, ADCY5, ADCY9, AEBP2, AFF1, AFF4, AFTPH, AGAP1, AGR2, AHCYL1, AKR7A2, ALCAM, AMFR, AMMECR1, ANKRD17, ANXA6,
AP3B1, APLP2, APRT, AREL1, ARFGEF1, ARFGEF3, ARHGAP17, ARHGAP24, ARHGEF3, ARID2, ARSD, ASTN2, ATOSA, ATP2A3, ATP5F1E, ATP5MF, ATP6V0D1, ATP6V1G1, ATP8B1, ATP9A, ATRX, ATXN1, ATXN2, BAG1, BASP1,
BAZ2B, BCAS3, BCL2L1, BIRC6, BMP2K, BRAF, CACNB2, CALCOCO1, CAMK2D, CAPN9, CAPZA1, CARMIL1, CATSPERB, CBR4, CCDC125, CCDC170, CCDC47, CCNP, CD81, CDC14A, CDC42BPA, CDH18, CDYL, CELSR2, CEMIP2,
CERS6, CHD6, CHFR, CHPF, CHPT1, CLDN3, CLDN4, CLDN7, CLIP1, CLTC, CNKSR3, COA1, COBL, COPE, CORO1B, COX6A1, COX6C, CPPED1, CREBBP, CRK, CSNK1D, CST3, CTBP2, CTSA, CTSB,
CUL3, CUTA, CUX1, DCBLD2, DCDC2, DCUN1D1, DDB1, DENND4A, DLG5, DNAJB6, DNAJC1, DNMBP, DOCK1, DOCK8, DOCK9, DOP1A, DPYD, DSCAM, DTNA, DUSP16, DYNC1LI1, EFR3A, EIF2AK3, EIF4A3, ELAPOR1,
ELF2, ELF3, ELL, ELOF1, ELOVL5, ELP2, EMC3, EMC7, EPB41L1, ERBB3, ERBB4, ERC2, ERMP1, ESR1, ETFA, EVL, EXOC4, EXOC6, FAM174B, FAM234A, FARP1, FHIT, FLNB, FMN1, FOXA1,
FOXO3, FOXP1, FRYL, FUT8, FXYD3, FZR1, GAA, GAB2, GALK2, GAN, GDF15, GFM1, GLCCI1, GLCE, GLRA3, GLYR1, GNAQ, GNAS, GNPTAB, GOLGA4, GOLPH3, GOLPH3L, GPBP1L1, GPC6, GPHN,
GPHRA, GPR137C, GRHL2, GRIK5, GSN, GULP1, H2AC6, H2AZ2, H2BC15, H2BC5, H2BC8, HERC1, HERC4, HIF1A, HNRNPC, HOMER1, HOMER2, HRNR, HS6ST1, HSCB, HSPA4, IGF1R, IL6ST, INSR, INTS6,
IP6K1, IP6K2, ITGB5, ITM2B, ITPR2, JAK2, KAT2B, KAT6B, KCNK6, KDM4B, KDM4C, KDM6A, KIAA0319L, KIAA1217, KIDINS220, KIF13A, KITLG, KLK11, KMT2C, KMT5B, KPNA1, KPNA2, KPNA6, LARGE1, LARP4B,
LLGL2, LONP2, LPCAT3, LPIN1, LRBA, LRP10, LRP1B, LRRFIP1, LTBP1, LURAP1L, LYPD6, MACF1, MACROD2, MAN1A1, MAN1A2, MAP4K3, MAPK10, MBD5, MBOAT1, MBTD1, MBTPS1, MCCC2, MED13, MED13L, MED23,
MICU2, MIPEP, MLPH, MMAB, MORF4L2, MRPL13, MRTFB, MTA3, MTMR3, MTSS1, MYCBP2, MYH10, MYL6, MYO16, MYO6, MYOF, N4BP2L2, NAALADL2, NANS, NAT8, NAV1, NBPF1, NCOA3, NCOR2, NEDD9,
NFAT5, NFE2L1, NHERF1, NMD3, NOS1AP, NQO1, NRCAM, NRIP1, NT5C2, NUCB2, NUMA1, OBSL1, OPHN1, ORC5, ORMDL2, OSBPL10, OSTM1, OTUD7B, PARD3B, PBX1, PCNP, PDCD4, PDE8A, PDLIM5, PDZRN3,
PERP, PGR, PI4KB, PICALM, PIK3C2A, PIP4K2C, PIP5K1A, PITPNC1, PKIB, PLA2G12A, PLCB1, PLCB4, PLEKHA5, PLIN3, POLR2A, PPDPF, PPIB, PPM1D, PPP1R1C, PPP2R2A, PPP3CA, PREX1, PRKCE, PRSS23, PSME4,
PTK2, PTPRG, PTPRN2, PTTG1IP, RAB18, RAB7A, RABEP1, RACK1, RAD23B, RAI1, RANBP9, RBM33, RBM47, REEP5, REPS1, RET, RGS6, RHPN2, RIC1, RMND1, RNF115, RNF139, RNF19A, RNF43, ROCK2,
RPL12, RPL14, RPL18, RPL18A, RPL29, RPL32, RPL36, RPL37, RPL37A, RPL39, RPL7, RPL8, RPS11, RPS15, RPS15A, RPS17, RPS21, RPS25, RPS29, RPS5, RPS6KA2, RPS6KB1, RSRP1, RUFY2, RUNX1,
S100A13, SAMD12, SAMD8, SCARB2, SDF4, SEC31A, SEC63, SECISBP2L, SELENBP1, SELENOT, SENP7, SEPTIN6, SEPTIN9, SETD2, SFTPA2, SGCG, SGMS1, SGPP1, SH3GLB2, SH3KBP1, SHC4, SIAH2, SKP1, SLC12A2, SLC19A2,
SLC1A1, SLC24A3, SLC25A16, SLC26A2, SLC30A5, SLC35F5, SLC39A6, SLC43A2, SLC7A5, SLTM, SMIM14, SNED1, SNX24, SPDEF, SPINT2, SPOP, SPPL2A, SPTSSB, SQSTM1, SSBP2, SSH2, SSR4, ST3GAL1, ST3GAL4, STARD10,
STARD13, STK40, SULT2B1, SURF1, SVIL, SYT10, SYT7, SYTL2, SYTL4, TAOK3, TASOR2, TBC1D9, TBL1X, TBL1XR1, TFF1, TFF3, THRB, THSD4, TM7SF2, TM7SF3, TMED10, TMEM117, TMEM131L, TMEM135, TMEM178B,
TMEM179B, TMEM260, TMEM44, TNRC18, TNRC6A, TOB1, TPBG, TPD52, TRAFD1, TRIM37, TSC22D2, TSPAN13, TTC6, TTC8, TXNRD1, UBE2E1, UBE2H, UBL4A, UBP1, UBR2, UBR3, UGDH, ULK2, UNC13B, UQCRQ,
URGCP, USP32, USP8, USP9X, UST, VGLL4, VPS13C, WAC, WIPI1, WWP1, XBP1, XPR1, ZCCHC14, ZCCHC7, ZDHHC24, ZFAND3, ZFHX3, ZFYVE27, ZHX2, ZNF106, ZNF282, ZNF609, ZNF652, ZSWIM6

Down-regulated or lower (498):
CMSS1, LMNA, SMYD3, PLXNA4, ITGB6, PPP1R10, RPRD2, RAD51C, GNPDA1, PIGU, BMP7, DAAM1, CRTC1, CBX5, HNRNPU, EIF2AK2, MALRD1, CKAP5, MYH14, BCAS1, NSD2, AGO2, NXNL2, TCF7L2, FCHSD2,
YWHAE, TOPBP1, SF3B3, DENND4C, RBMX, TAF15, LDLRAD4, DDX56, LDLR, RFC2, KRT80, RNF216, ABL1, PTMA, SEMA3C, GINS1, PTPRK, THOC2, SYNE2, INTS2, CDK5RAP2, RFWD3, SLF2, RPS3, PAFAH1B1,
MCM7, HSPD1, PDS5A, ASF1B, SLX4IP, PKP4, SLC25A21, ASXL2, SMC1A, PLK2, SMAD3, WDR43, OSBPL8, MGA, NRBP1, ABCC1, CASK, SUPT16H, NCKAP5, KIF11, GFRA1, RPLP0, IARS1, NRP1, HSPB1,
ULK4, IFI27, HSPA9, CXXC5, LSM14A, TET3, RAD51B, KIAA1671, KRT18, UBE2G2, TACC1, VPS13B, IQGAP1, TOM1L2, MAP3K1, CCT3, TTC3, ADGRL1, UNK, RLF, FAF1, RSL1D1, TET2, DEK, GMDS,
ZNF367, BRD4, CANX, TOP1, TPT1, NDUFAF6, TPI1, TBC1D22A, MCM4, PA2G4, SDK1, PAWR, NRDC, PCNT, ST8SIA4, SIL1, NR2F2, SLC7A1, GTF2IRD1, SH3RF1, CMIP, PDXK, WWC1, NECAB1, TNFRSF12A,
SYT12, MRTFA, COL4A5, REST, PACS1, MACC1, SETX, GALNT10, LGALS3BP, GREB1, NT5C3A, CCSER1, PMEPA1, NRG3, FDPS, SKA2, PIEZO1, ACTG1, PRRC2C, SMURF1, UTRN, ISG15, GAPDH, PDIA4, TRIO,
PTGES3, PLXDC2, ACBD6, AKAP13, JARID2, PDS5B, TMPRSS4, HECW2, DSG2, TNPO2, PRKDC, STIL, ZMYND8, KPNB1, SACK1B, CRYBG1, SUCO, ZNF638, MTDH, P4HB, OGA, MMS22L, TMOD3, HSP90AB1, DENR,
EPN2, POGZ, KRT19, RNF24, SNX6, MAVS, NFX1, ANP32A, S100A10, TTLL10, MIS18BP1, SERPINA3, RBFOX2, SLC25A43, CENPP, SBF2, NHS, NCOA2, TLK2, NUMB, FLNA, SLC1A5, ARNT2, LDHA, PBX3,
ILF3, ZBTB35, RPS6, KCMF1, SMC4, HIP1, STAT1, IFI6, NLN, LMBR1, ENSA, PPFIA1, KYNU, XRCC5, PABPC1, PATJ, KIF16B, SYCP2, PARD3, MLEC, TUBA1B, ZHX3, PUS7, RPL4, MPG,
MED12L, SLC19A1, NAP1L1, TOP2A, PHIP, PBRM1, HECTD1, PLOD2, SCCPDH, VPS72, FANCA, SND1, NEMF, ADIPOR2, TRIM56, POTEF, GATA3, LMNB1, JMJD1C, SPTAN1, FOXRED2, RAB31, RABL6, DTNB, GNB1,
TIAL1, HSPH1, MB21D2, BAZ1B, DIDO1, BRCA2, PKN2, HSP90AA1, PTBP3, BRIP1, DNAJC5, TMEM150C, TEX2, ESYT1, TAF4, NPNT, UBA2, KRT8, EIF3E, SAPCD2, PRR14L, FBXL17, NUP210, PCSK6, BRCA1,
RASGRP1, MRPS18B, ATXN7, ARL15, HSPA5, SFMBT2, SKIL, FANCD2, DDX46, DHTKD1, GUSB, SPIDR, NBPF14, RCC2, RBL1, ADAR, CAMK1D, NHSL1, KCNMA1, HSP90B1, SPECC1, MYO1B, KIF20B, SPIRE1, SCD5,
HNRNPAB, CPT1A, LDLRAD3, VPS35, SIDT1, RAD21, TUBB, DHDDS, LARP1, SHISA9, XRCC6, DNAJC22, POLK, GSE1, MYO1D, ANXA2, CALR, RAD18, KTN1, DLC1, WWC2, ASCC3, CCNY, ZC3H14, HNRNPF,
CRIM1, TUBD1, EXOC6B, PTPRA, SCUBE2, RNF213, MAGI3, H4C3, HS3ST3A1, MSI2, TMPO, NOLC1, FUCA2, CADM1, METAP2, SRPK2, APBB2, AREG, BPTF, MTHFD1L, COL18A1, OXR1, LRSAM1, ATIC, SRSF4,
ATP2A2, YWHAG, DSPP, TNPO1, XPO1, ASPM, CDT1, MUSK, MAP3K20, SNX29, CACNG4, INPP4B, CTNND2, SNX4, SLC35D4, RPS8, HNRNPA1, ASAP2, SUMF1, GATAD2B, AARS1, SPRED2, POLE, LRIF1, SIPA1L3,
AP2M1, ANKRD11, NEBL, HUWE1, H3-3B, PRR11, PRIM2, IMMP2L, VMP1, SRRM2, CBFA2T2, VAPB, FAF2, UBTF, HDGF, ATXN7L1, CACUL1, RIN2, MYO9A, EP400, YWHAB, RANBP17, KMT2A, CCND1, HELLS,
MKI67, NUCKS1, EMP2, SLC4A7, SPSB1, NCOR1, DNASE2, AKAP8L, TCF12, ZRANB3, SENP6, NF1, FANCI, PPM1G, EPHA4, SPTBN2, TXNIP, IDH2, PPP2R5E, CYRIB, UIMC1, ARTN, TPX2, DGKH, SULF2,
ATXN10, SET, OSBPL1A, PHF14, ANP32B, SMCHD1, MTHFD1, RPS2, ARHGAP35, WEE1, EIF4G1, ITGB4, CPA6, ATAD5, WWOX, HNRNPUL1, CCAR1, PDE4D, THBS1, CHLSN, PFKP, ANKS1B, HNRNPR, IFITM3, HMCN1,
KIF14, CSE1L, MLLT10, DIAPH1, LY6E, PCDH7, TBCD, TUBB4B, CENPK, PCED1B, TOP2B, POLDIP3, GRAMD1A, TANC2, MYB, ENO1, LRP12, FANCC, TMEM64, CEP128, ARPC2, EYA2, SASH1, ATAD2, PDIA6,
WASF2, SLCO3A1, CDCA4, UBE2K, TUBGCP2, KDM2A, NUP107, PRRC2B, CGN, USP34, ZDHHC20, CHD4, NPM1, EEF2, TPR, ATP1A4, TMEM164, PARD6B, BCR, WDHD1, DDX6, CSDE1, HEATR6

Set: MCF7 PHA-680632 10UM 24H
